# Oligodendrocytes Remyelination Cholesterol Sclerosis GSE118451 1

Organism: Mus musculus
Source: Enrichr library RNAseq Automatic GEO Signatures Mouse
Set type: genes differentially expressed between conditions of a GEO RNA-seq study

Up-regulated or higher (250):
Rem2, Hpse, Akna, Tfap2a, Susd1, Bambi, Asns, Gm10145, Lrrk1, Tgif1, Mrps6, Antxr2, Cyb5r1, Mamdc2, Ano6, Hmga1, Slc7a1, S100a11, Anxa7, Shisa6, Ifitm6, Sec14l3, Dgkb, Tap2, Gdf15,
Fos, Dnai4, P4ha3, Tbc1d8, Rcc2, Mmd, Rfx1, Mdfic, Ano3, H1f2, Igfbp3, Syt6, Eif4ebp1, Rreb1, Pde10a, Eif3c, Meis2, Cebpb, Slc7a5, Arl14ep, Ucma, Gm11992, BC022687, Igfbp4, Rxrg,
Apoc1, Phyhd1, Rbm43, Aldh18a1, Gvin2, Txnip, S100a10, Nupr1, Capn1, Rarb, Unc13c, Cavin1, Tlr9, Trpm4, Tap1, Fndc3a, Minar2, Pde1b, S100a3, Tubb6, Btg2, Plxnd1, Sack1g, Amd-ps3, Anxa4,
Zc3hav1, Atf5, Nes, Prmt2ip, Sh3rf2, Btg1, Lingo3, Zfp703, Klf4, Scn4b, Hspa9, Acvrl1, Cebpd, Rgs9, Fndc3b, Plekhg6, Sez6, Pycr1, Tspan4, Slc35d3, Syt4, Gpr6, Rgl1, Slc24a4, Ptbp1,
Shfl, Tmem200b, Itga5, Ifitm2, Gcnt2, Adra2a, Slc7a11, Slc3a2, Marchf3, Tbkbp1, Myof, Ugt1a6a, Nek6, Rflnb, Capn11, Flna, Pde7b, Myc, Nbl1, Smpd3, Gpr88, Il3ra, Pdlim4, Kctd1, Rps6ka3,
Actn2, Nuak2, Rbm3, Ankrd63, Rasd2, Anxa2, Traf1, Ahnak2, Apoc2, Cyp26b1, Cyb5r2, Colec12, Mthfd1l, Mroh5, Septin11, Tor3a, Fhod1, B4galt4, Apobr, Gadd45g, Me3, Mxra8, Cxcr4, Hfe, Chac1,
Rasgrp2, Tcf7, Sfxn3, Moxd1, H6pd, Ltbp4, Tbc1d2b, Fn1, Bclaf1, Eprs1, Rbms1, Stc2, Akr1b8, Ostn, Asic4, Xpot, Gpnmb, Eef2k, Slc7a8, Itm2c, Rragd, Sesn2, Abca1, Myl9, Lars1,
Pyroxd2, Sv2c, H2-K1, Trim66, Cebpg, Nedd9, Tpbg, Pros1, Gas2l3, Maml2, Ccno, Faap20, Tgm1, Mmp19, Tagln2, Npl, Hmox1, Sh3pxd2b, Trib3, Btg3, Foxc1, Bphl, H2-Q4, Gm43802, Il13ra1,
Mipep, Lgals3bp, Plin2, Arpp21, Fcgr2b, Itpkb, Ddit3, Rnf6, Trp53, Drd2, Gm10156, Odc1, Shisa5, Cmtm3, Cd4, Bcr, Lgi1, BC026585, Mcoln3, Dync2li1, Nars1, RP23-359P19.1, Col5a3, Plce1, Eva1b,
Atf3, Zfp503, Anpep, Pck2, Cacna1h, Pitpnm2, Isg20, E230025N22Rik, Creb3l1, Lck, Serpina9, Cars1, Tmem154, Adam33, Lrrc8a, Ccn1, Htatip2, Niban1, Ikbke, Cdkn1a, Plscr2, Rara, Npas2, Cpxm1, Sdcbp

Down-regulated or lower (250):
Idi1, Ptp4a1, Map6d1, Ypel2, Mad1l1, Srd5a1, Fah, Ldlrap1, Ugt8a, Rftn1, Adamts2, Kndc1, Hs3st1, Tbc1d10b, Elovl1, Nipal4, Tbcd, Sypl1, Tmt1a, Abca2, Gss, Tmeff1, Epb41l3, Gdpd5, Pmvk,
Tmcc2, Itgb4, Ldb3, Stard3, Shtn1, Fez1, Ebp, Jam3, Cacna2d4, Adi1, Stmn4, Sec14l5, Synm, S1pr5, Inpp5a, Mast4, Sez6l2, Ptprd, Arhgef28, Agap1, Rtkn2, Spns2, Rhob, Kmt5a, Dapk2,
Dixdc1, Elovl6, Prr5l, Crybg3, Fgd3, Hapln2, Cavin2, Plp1, Arrdc2, Aspa, Smtnl2, Serpinb1a, Nol3, Gm19963, Nrbp2, Plk3, Rab37, Nectin1, Il33, Tspan2, Hhip, Ttll7, Slc4a2, Ca14, Aplp1,
Shroom2, Ptpdc1, Usp30, Trim36, Prr18, Nod1, Pdlim2, Pkp4, Tspan17, Tubb4a, Gstm7, Efhd1, Dhcr7, Grhpr, Ppp1r16b, Mag, Cyp2j12, Atg4c, Slc25a13, Smco3, Clmn, Gpt, Piga, AC109138.1, Kazn,
Plekhg3, Cers2, Micall1, Abl1, Plpp2, Cdc42ep2, Dpysl2, Adss1, Lpar1, Ube2d1, Ly6g6f, Opalin, Ctnna3, Nbas, Cdk18, Gal3st1, Pde8a, Pik3c2b, Ccdc13, St6galnac3, Dscaml1, Tppp3, Wnt3, Ddc, Nkain2,
Fam131b, Fdps, Mobp, Tmem151a, Rffl, Map7, Map7d1, Frmd8, Chdh, Rhou, Fa2h, Ccp110, Gamt, Ank3, Pcyt2, Peds1, Kctd3, Ano4, Afap1l1, Plekhh1, Cntn2, Sgk2, Smad7, Nkx2-9, Enoph1,
Sh3gl3, Josd2, Klhl4, Pigz, Unc5b, Sbf1, Fbxw20, Hdac11, Tmem98, Stk39, Kcnk5, Dennd11, Dnajb2, Klhl2, Rhog, Slc66a1, Pla2g4a, Pacs2, Aatk, Nmral1, Mob3b, Ldlr, Adamts4, Cpox, Mvd,
Jakmip3, Myo1d, Slco3a1, Septin4, Tex52, Ninj2, Cpm, Synj2, Cyth1, Nacad, Ppp1r14a, Anln, Gabra2, Cyp51, Kif13b, Prrg1, Mal, Tmem125, Syne3, Trim13, Ankub1, Qdpr, Desi1, Nfe2l3, Rcbtb1,
Sccpdh, Tppp, Pmp22, Fam222a, Gsn, Serpind1, Ell2, Dync1li2, Tprn, Fdft1, Galnt6, Tnfaip6, Adamtsl4, Gng8, Mog, Plod1, Acsl1, Xrcc3, Pdlim1, Hmgcs1, GM15440, Stard4, Pip4k2a, C2cd2, Vmp1,
Gnai1, Prob1, Adamtsl1, Wrap53, Gpr62, Nudt4, Mvk, Sspo, D7Ertd443e, Cldn11, Slc34a3, Foxn3, Plcl1, Tlcd3a, Prr35, Mtus1, Snx15, Fam177a2, Carns1, Tmem278, Zdhhc20, Rap1a, Zdhhc9, Mapk8ip1, Gjc2

Study: GSE118451
